# CCDC90B

Organism: Homo sapiens
Source: CM4AI KOLF21J CRISPRi Gene Perturbation Atlas, Harmonizome

Up-regulated genes (261):
EXTL3 LY6L CFAP126 CXCL1 CNTNAP4 GNAI1 PLA2G2C SLC45A2 STARD6 SLC48A1 PECAM1 ZBTB6 GPR12 HORMAD2 FMO2 CAPS GOLGA8R VN1R1 CLEC4C C1orf141 PROP1 P2RY13 PATE1 TSKS OCSTAMP
TMEM132E LBHD1 CCDC78 SORBS3 EVPL DERL1 NLRP9 IAPP FOXG1 PRDM6 SPDYE18 TMEM205 ADGRE2 TCEANC PADI1 GOLGA6L4 YIPF4 IGBP1 PCDHB13 HRC DDX4 PLAC8L1 ZNHIT1 CLDN18 PLEKHG7
LEF1 B4GALNT1 SKOR2 CRLF2 NPIPB15 SERPINC1 PRB3 TMEM86B OPRM1 DOC2B ANKS4B ABHD15 GFOD2 UNC93A TMEM176A HKDC1 ZNF396 PANO1 CCR9 REM2 C21orf140 GGN RAG2 IDUA CSTF2
RPF2 PCDHA11 GSTT2B TIGD3 NLRP3 SLC45A1 ZFP3 ZFAND4 ANGPTL3 PHOX2A TSNARE1 C11orf86 PCP4L1 ABCA12 SERPINI2 FAM167A MYZAP CFC1 ABCD1 EYA3 TAS2R19 GOLGA8H NPR3 MT4 DPP7
HSP90B1 TNFRSF9 CD300A DDC PHETA2 THEM6 TSPAN16 SNRPB SLC5A8 BNC1 ATG4A OR4N2 FCGBP SPMIP11 TMEM123 CD48 PGM5 LRRC61 ABCB1 YBEY BEST1 SIGLEC15 CAND2 CRIP1 PNPLA1
SSR2 NPIPB8 GPR132 OGA OLFML1 PTGR3 CORIN AGR2 GHRH IZUMO1 PTGER2 ABTB1 SRSF11 TREH CDH9 POTEE FOXJ1 CFAP141 C3orf80 DUSP8 PCDHGA11 PSG7 TMC2 TXLNA PROM2
FAM133A LHX6 CRELD2 FOXD1 SLC6A1 CCNA1 CD7 WDR87 BTC PRRT4 PRR35 ATG7 CD300LF MICB FAM228A UPK3A PXT1 TRIM50 AKT3 TXLNB NAT16 SKP2 SLC61A1 ADIRF PRSS27
SGCA AMER2 CFAP119 PSME4 ZMAT3 SLC45A4 PCDHGA7 TRMT2B RIPPLY2 TMIGD3 GARIN6 RIMBP2 SLC16A11 REDIC1 POLG PLG CSNK2A2IP SPATC1L ITK AMDHD1 BAIAP3 THAP1 ROBO4 CRB1 MS4A15
RSBN1L ARSB GMIP PRPF31 DPF3 PIWIL3 CBX8 CRYBA1 CLPTM1 SLC4A1 LECT2 TMEM229B PLAC1 PRIM1 CALHM1 CIMIP3 EGFLAM MUC1 TPPP3 SYNE3 BCAS1 UBE2QL1 AVPR1A CACNA2D4 OVOL3
MCHR2 SMIM31 TBKBP1 UBXN10 PCDHB10 ZP3 BEST3 AMN GALNT9 CCDC92 FCHO1 SPATA45 CD177 XRCC2 WDR55 TMEM250 ANKRD33 ATP5MGL IL5RA KCNN4 ITIH6 P2RY8 SOWAHD SSX2IP SEMA7A
CD8B TTLL2 DCUN1D1 RAB33A LILRB3 PABPC5 CPED1 NR1I3 SDS GCKR IQCF1
